Set: GSE151090 0 V 1 VERTEPORFIN HUMAN
Species: Homo sapiens
Database: Enrichr library RummaGEO DrugPerturbations 2025
Study: GSE151090
Set type: genes differentially expressed after treatment with a drug or compound
Resource: https://rummageo.com/

Up-regulated or higher (35):
- HSPA9 (heat shock protein family A (Hsp70) member 9)
- NGLY1 (N-glycanase 1)
- PNO1 (partner of NOB1 homolog)
- FLCN (folliculin)
- SLC3A2 (solute carrier family 3 member 2)
- BRD2 (bromodomain containing 2)
- PPM1K (protein phosphatase, Mg2+/Mn2+ dependent 1K)
- LGALS8 (galectin 8)
- SCYL1 (SCY1 like pseudokinase 1)
- RAB8B (RAB8B, member RAS oncogene family)
- FBXO32 (F-box protein 32)
- CCNDBP1 (cyclin D1 binding protein 1)
- RND3 (Rho family GTPase 3)
- RAB1A (RAB1A, member RAS oncogene family)
- IFT20 (intraflagellar transport 20)
- SUPV3L1 (Suv3 like RNA helicase)
- USO1 (USO1 vesicle transport factor)
- HINFP (histone H4 transcription factor)
- SEC61B (SEC61 translocon subunit beta)
- CLIP4 (CAP-Gly domain containing linker protein family member 4)
- SRP19 (signal recognition particle 19)
- CLK3 (CDC like kinase 3)
- PTRH2 (peptidyl-tRNA hydrolase 2)
- ATG13 (autophagy related 13)
- AP1AR (adaptor related protein complex 1 associated regulatory protein)
- SELENOS (selenoprotein S)
- SPART (spartin)
- TVP23C-CDRT4 (TVP23C-CDRT4 readthrough)
- COG1 (component of oligomeric golgi complex 1)
- SMCR8 (SMCR8-C9orf72 complex subunit)
- DCUN1D2 (defective in cullin neddylation 1 domain containing 2)
- GORASP2 (golgi reassembly stacking protein 2)
- WTAP (WT1 associated protein)
- UFM1 (ubiquitin fold modifier 1)
- UBXN1 (UBX domain protein 1)

Down-regulated or lower (1238):
PBXIP1, OR2M3, SMC1A, ACD, SGSH, GSN, SIAE, DHDDS, AGPAT1, CFH, PLCD3, VCF2, HSPB6, CPQ, MCM3, NRGN, PCDHGA3, AHNAK, MFGE8, HSPG2, ADAM9, PEG10, PCDHGA6, RGSL1, H1-5,
MFSD11, TNS1, P3H2, TSPAN2, CEP55, HLTF, MAD2L1, CD59, TM9SF2, SEPTIN1, FAABTP, LRCH3, LCN12, CCL7, FANCD2, PGAP2, TMEM26, ETFB, TICRR, PIGG, ESCO2, MBTPS2, TRAM2, LMF2, TCTN1,
XRCC2, DECR1, ZNF367, PNKD, INCENP, MBNL1, ADGRG2, STEAP3, PTGFRN, RPS10-NUDT3, CYP27C1, NEO1, BRD8, SPATA33, GAS6, DEPTOR, POTEF, KIF22, NAGA, DCXR, NFIX, PTPN18, NAXE, C1QTNF8, CILK1,
ATAD2, PRKDC, TMED10, SACK1D, CCL2, THY1, TM9SF4, MAN1B1, DMKN, HGSNAT, ERLIN1, OPHN1, PYDC1, RAD18, HJURP, MCM5, SFTPA2, TMEM39B, PCDH18, TOP2A, JAM3, NEMP1, ARHGAP31, GLB1, CCNB1,
C6orf89, SMAD6, IQGAP3, ROGDI, SCGB1D1, LAMP2, C1GALT1C1, HOXC8, ZNF280C, MKI67, VAMP5, XYLT1, SLC9A7, BRI3BP, SYNPO2L, IL11RA, LMO4, SH3D19, EEF2K, GSTCD, ZDHHC12, ADCY7, CALHM3, CSRNP3, TMEM123,
SGCB, ECT2, TK1, SCLT1, LRRN3, BIRC5, NCAPD2, KIF6, VLDLR, LDLRAD4, FHDC1, ATP5IF1, ACOT7, FZD4, MCM8, RAB34, R3HDM1, GLCE, CYP24A1, FAM13C, TCTA, TMEM179B, TNFRSF11B, NEMP2, MPP4,
SP8, DDR2, CEP72, RTL3, ATP6AP1, ATOH8, S1PR5, CBX1, NAA38, EFEMP2, TRAIP, LIMCH1, PALMD, PSMC3IP, IFITM3, HMGN3, TCF19, RANBP1, TAF15, DNA2, LMNB1, CASP2, PIK3IP1, REG4, KIAA0586,
HOXA5, CCDC74A, FAM162A, ABCA12, ANGPTL5, PIF1, BCOR, ACTG1, COX8A, APP, GADD45GIP1, ALDOC, TGOLN2, DUSP14, TMEM237, FIRRM, CTSB, LRRC15, ADAM10, EFR3B, DTYMK, PLOD1, GLT8D1, STT3A, CDH11,
SC5D, SSBP3, COL6A1, TFF3, CCDC28B, PIGN, WDR62, PLD2, MAPK10, GINS2, HR, TSPAN10, DHCR7, PSRC1, MYLK2, HMGN2, LPAR6, CYB561A3, CDKN3, FBN1, CDCA8, S100A13, PPP1CA, SEC22C, PIGM,
NEK2, EME1, GALNT2, CHP2, CHEK1, C1QTNF6, ALAD, ALG1, SLC24A1, NDE1, PTPRM, ZFHX4, GPD2, ERGIC3, TGFBI, CHI3L1, BLOC1S1, LGMN, PYCARD, TUBB2A, BOC, WLS, HMCN1, CCDC80, LPL,
PCDHGA2, USP11, MAN2B2, CAPZB, NFIA, PRCP, ADRB2, FITM2, UTRN, SMARCD2, FANCM, ARHGAP11A, EMP1, OSGEPL1, BAHCC1, NONO, TIMELESS, IGFBP3, COL7A1, CKLF, TUBB, SULF2, ALG8, CSE1L, ERMP1,
TMEM165, IMPDH2, SETBP1, P4HA1, PXDN, ZDHHC15, STAT1, COTL1, ADAM12, MXRA5, HOXC9, CNPY4, DPYSL2, S100A11, SLC16A2, EPB41L4B, MECR, NCAPG2, STOML1, HOXC11, SNRNP25, SLC16A9, DEPDC1B, CALM1, P2RY6,
CD24, DZIP3, ZBED2, PON2, B3GAT3, SLC37A4, KNL1, S100A4, MBTPS1, PCSK7, NIPSNAP1, NUF2, BSG, MATN2, CEP78, CTNND1, CBR3, HCFC1R1, KLHL13, SLC38A2, SLC44A2, TMEM109, TXNDC17, PHLDB1, PPIC,
EVL, PSAT1, NPTN, CACNG2, MYBL2, DSG2, HADH, TMEM107, ANAPC11, GRN, PCDHGC5, H3-3B, DBI, ZMPSTE24, E2F2, PCOLCE2, STOM, GPC6, HFE, MMS22L, AGPAT5, SMAD9, WWP2, FSTL1, PROX2,
FOXF2, FREM3, SNX14, PRDM1, NAPEPLD, TRIM59, SMAD3, PLIN3, MAP7D3, HLA-DPA1, VAX1, COL5A1, AFF3, SIL1, CNPY2, SNX7, POLE, SPTAN1, CD46, ATRN, JMJD8, SMIM10, C1R, LCLAT1, CD44,
FRK, SAMD1, LXN, SELENON, GAL3ST4, SUMF2, CP, CCDC34, GALNT11, BMPR2, C12orf75, CENPP, MSRB3, NUDT17, LRPAP1, GSTK1, MEGF8, KIF18A, B3GLCT, ARHGDIB, AMOTL2, RBMX, GSTM2, HAPLN1, CHI3L2,
CYP2S1, CCN4, RAB33B, CCDC102B, STIM1, TAPBPL, ZNF43, FUCA2, SPARC, REXO5, PHF19, GCNT1, POLK, TTLL3, ANXA2, HHIPL2, TNFSF15, FUT8, CD109, GLG1, HID1, UBTF, OSTF1, SBSN, DSCC1,
CYP4F2, MYBL1, EMC1, UHRF1, PRR11, ANPEP, SLC12A6, KIF11, TGFB3, CD99L2, TPI1, COPZ2, CENPU, CNTRL, SLC25A3, NEURL1B, SSRP1, TSPAN4, SERPING1, SNRPN, TROAP, FN1, CYB5R3, HMGB2, MTLN,
NEFH, SPTLC1, VKORC1, DIXDC1, LDLR, APOL6, PAX1, KIRREL1, RACGAP1, MAZ, DBF4B, SLC25A11, HMGCR, SLC66A3, MYRIP, DAG1, SMIM44, TPM2, ABHD14A, NDUFB10, MBNL3, HACD2, DYNLT5, STAC3, ZC2HC1A,
TM4SF1, LTBP3, PRADC1, PIM2, CENPK, TNS2, HRCT1, THBS3, PCSK1, PROS1, ZNF518A, ITGB1, STIL, KIF20B, UBE2T, UBE2S, SCARF1, UXT, ABCA2, VPS52, TMEM25, MELTF, CLEC3B, HAS3, STAG3,
AP1S3, CDCA5, DGCR6L, ASPM, ERCC6L, CCN3, KIF23, MRC2, CCN2, CD68, DTL, SKA1, HS3ST1, CAV2, KIDINS220, HDAC1, HEMK2, LNPK, PDE4B, SNAI1, DDIAS, ACTR3, SPC25, ZNF521, ECM2,
LILRB4, SNRPE, LCTL, SUV39H1, PBK, HMMR, LAMA4, LANCL1, ZNF541, ZWILCH, PCLAF, SPAM1, PCDHGB7, MTMR11, ACP2, SYT12, SELENBP1, CD302, RNASEH2C, MATR3, SH2D4A, NTHL1, ANK2, VPS16, AOPEP,
LNPEP, ACAN, RUMY4, CENPW, BRIP1, VPS72, NME4, RBMS3, RBFOX2, SELENOW, CCDC138, PCDHGA11, CHST3, UBE2C, SLC35D1, AURKA, MNS1, S100A2, LGALS1, SPAG5, TAX1BP3, C4orf33, YWHAB, RRM1, RFC2,
ELOB, FASN, TMEM154, PIGO, KNTC1, DHFR, SSBP2, MYO10, ARL6IP1, HEG1, SLC25A12, NDUFB2, SKA3, VWA5A, ANAPC15, C2CD5, C18orf54, SUSD5, ASAH1, COL1A1, ITIH5, LSM2, SMAP2, VRK1, AURKB,
ATRAID, POFUT1, SLC25A15, SLC12A2, TYMS, CACNA1A, NCALD, UXS1, GGT7, RTL8C, PAQR4, ZNF114, S100A10, TMEM106C, CD151, SDC1, PGF, KANK1, TGM2, SLC38A3, IL21R, MAGED1, FAXDC2, CEMIP2, TMEM43,
PHGDH, FGFBP1, SMPD1, ATP6AP2, KIF18B, DENND2B, DHRS3, TACC3, GPHN, ARHGEF39, ST3GAL6, FKTN, TSC22D3, SMC4, PCOLCE, DPT, SLC7A8, ATP4B, LDHA, CHAF1A, PPT1, VCL, EMC10, NCSTN, PIGT,
NRM, RFC4, RHBDD1, KIF15, TRIP6, ATP5MF, SHCBP1, TAGLN2, EEF1AKMT1, WFDC8, PIGU, NDUFA13, IFNAR2, MPP7, CREB3L1, PRICKLE2, CALM2, LAMB3, SOAT2, DNMT1, SH3BGRL, TRIM6-TRIM34, SEPTIN7, TMEM97, ERG28,
COL5A2, ARSJ, DSTN, MYO1B, PDZD11, C1S, CCDC121, FLT4, NDUFC2-KCTD14, GGH, CDK1, PXMP4, KRT81, DHX34, NDUFB8, SPECC1L, NAP1L3, SEMA3C, LUM, NKTR, TPM4, KIF20A, CLSPN, PCDHB2, TLR3,
MOXD1, TRIP13, BARD1, FXYD5, NCAPD3, GAS2L1, PDLIM2, SUCLG1, METTL24, KIF2C, PRPF8, RPL39L, PCDHGA5, RMI1, MCM7, TMEM9B, PRDX2, LMNB2, PACS1, RNF128, GINS4, DCN, FAM20C, MAGED2, JAG1,
COL14A1, RFXANK, DYNLL1, CD4, FLOT2, RCAN3, CCNB2, HOXC10, PEX11B, ZNF30, RIBC2, TCAF1, COL11A1, RAB7B, KAZALD1, SLC2A12, CFB, MAMLD1, SOX6, BLM, MED14, PXMP2, IQCC, PXK, SLC2A9,
GALNT10, POGLUT2, MCM4, SLC25A35, RRM2, CC2D2A, OSR2, GTSE1, AQP3, USP13, CHAF1B, ISLR, RNF144B, ADAMTS12, EOGT, ID1, LAMB1, PPT2, ARHGEF4, MELK, FKBP5, CAVIN1, ATP5MC3, SHMT1, POLH,
ATF7IP, TMPO, ANP32E, TECR, SUB1, CENPN, TTLL10, TRAM1L1, NCOR2, CDKN2C, GBA1, DBNL, E2F1, ACTR2, HOGA1, POC1A, MAOB, NUP160, HYAL2, CRIP2, CAPNS1, IGSF3, BUB1B, UGGT2, NUCKS1,
PCNT, RFC3, CEP128, MRE11, RIN2, DCTN3, CLN5, GLB1L2, ADISSP, FANCI, GPSM2, XPR1, LAPTM4B, COL1A2, PCDHGB5, HYLS1, GDF6, GLIPR1, RAET1G, BOLA3, MTFR2, B4GALT4, ARHGAP1, IL16, CDCA7,
RHOC, CNTNAP1, ODAD2, ACTBL2, SLC39A10, FXYD6-FXYD2, DEGS1, FANCL, TNNC1, ALDH9A1, TPGS2, GPX1, H2AZ2, ID2, CARHSP1, EMP2, CUL4B, H2AC12, GALNT15, NDC1, HACD4, RBMS2, NT5E, CAV1, CHD1L,
SEMA4F, LRP11, FAM234A, MYCBP, CTSA, FGFR2, RAD54B, OS9, GPR155, ENG, SLF1, MYL6, DBF4, FAM229B, LPCAT4, NXNL2, CERS2, PBX1, SNAI2, CDK6, ICMT, NEDD1, ANKRD44, RPN2, CLSTN1,
SNORC, VPS35L, PTGER2, CD82, CDK2, H1-1, GPAA1, ATP8B3, POLR2L, KPNA2, ERP29, ANLN, SPC24, PRIM1, TUBB4B, PIGS, TCF7L2, PRC1, NASP, PRIM2, CALU, ZDHHC3, PKNOX1, EVA1A, BCAP31,
FOXM1, ALG6, SLITRK4, RECK, NAAA, ITGA5, MPHOSPH9, HTATSF1, NPPB, TCN2, PLK1, SLC44A1, ATPSCKMT, RNASEH2A, EXTL2, ARLN, TMOD2, PLK4, SPTLC3, SGO2, H4C15, EMP3, S100A9, HNRNPA2B1, PRPS1L1,
PIGK, LOXL2, AHNAK2, DYNLRB1, PITPNM3, CRISPLD2, CCNA2, CDC20, APLP2, SLC25A1, GALNT5, KIFAP3, PHF6, PLS3, S100A3, MRAP2, EXO1, CENPI, ABI3BP, ATP7A, CA9, CYB5A, MRPL40, PLPP1, YWHAH,
CEP15, ZGRF1, CKAP2, ZNF730, ERGIC1, CKAP2L, SLC25A30, GMNN, S100A6, PCNA, FAM25G, BNC2, MSN, CCNF, ZNF488, PLEC, ARSL, PLCE1, CROT, CENPE, DNAJC9, SERPINE1, CDCA3, GTF2I, P4HA2,
C1GALT1C1L, NDC80, FUCA1, SUN2, HEXA, CCDC77, CABIN1, BRCA1, GLT8D2, ESYT1, SELENOP, VCAN, CALM3, POMT1, FKBP7, TPPP3, CLIC3, CENPH, ACTN4, FSCN1, UACA, CDC45, RNF7, SPDL1, FOXRED2,
AGPAT4, ENDOD1, CAPN6, KIFC1, UQCRQ, TTK, CCDC88A, GLMN, PAPSS1, THBS1, STAT4, TMX3, TRERF1, PTTG1, CENPF, SCARB2, SKA2, CBX5, SCRG1, MFAP4, AP2M1, STS, MALL, EXT2, SERHL2,
CHID1, GGCX, NPPC, LMBRD1, COX20, GEN1, SLPI, MLLT3, GYS1, RETSAT, ID4, LRIG1, CRIM1, CYB5D2, ENHO, PRR16, ARHGEF26, FAT1, CDC7, ABCC1, RAD54L, FNDC10, NUCB1, CORIN, NNT,
B4GAT1, TMSB15B, RBL1, NCAPH, CENPO, BRCA2, KIAA1328, RHOJ, SCPEP1, PCDHGB4, LRP6, MCM10, SYCE2, ZMYND10, MYH9, SYNPO, POC1B-GALNT4, G2E3, EPB41L2, TLE6, H2AZ1, TUBG2, RAET1E, COMT, PPP2R5C,
SLC29A1, LY6E, RTN2, NEIL3, CHST4, CD320, FAM111B, CCN6, GINS1, RFC5, SLC41A3, NEU3, GANAB, SLC7A5, TMEM14A, DEPDC7, HELLS, ANTXR1, AK1, APMAP, ST6GALNAC3, SUOX, KAZN, PLOD3, STMN1,
MCM6, JDP2, RAD51, MMAB, PTK7, PKM, NREP, NPRL3, PIMREG, CDC50A, PCDHGC4, TRIB2, CKAP5, DNM3, PTPN14, IGF1, KIF14, PRKCSH, CCDC89, IGFBP6, DNASE2, TMEM175, MPRIP, TEK, RCBTB2,
PLBD2, HOXB3, TET1, NUDT1, ASF1B, OIP5, PRSS35, NAALADL2, SIX2, IGFBP4, TFDP1, ECM1, PDE3A, PLEKHA6, PRSS23, H3C7, EEIG2, ERCC2, IFITM2, SDC2, TAS2R14, DRD1, MN1, C21orf58, COMMD4,
LRIG3, SERINC3, PAFAH1B3, POLE2, CIP2A, TMEM131L, ADGRE5, DPP3, TPX2, PLEKHG4, POLA1, SGO1, LPCAT3, PCDHGC3, SV2A, COL6A3, FMOD, RAD51AP1, GABRB1, NAV1, NUDT15, ACLY, CENPM, RUMY2, EZH2,
LOXL3, MANEA, RDH11, PARPBP, BSCL2, MYORG, POLR1A, EDIL3, TNFSF8, SHROOM3, BUB1, ITM2C, NDUFB1, DHX9, HAAO, GM2A, HCFC2, KLHDC8B, PCYOX1, RTN4IP1, LMO7, LMNA, HSPA2, JPT1, TXNDC16,
PLBD1, ZNF608, STK38, PCDHGB6, SERPINI1, RHOA, GALT, C4orf46, E2F8, ZNF883, SFT2D2, ANGPTL3, OLFML2B, RIPK4, ZWINT, ATAD5, RDX, DEPDC1, WDR76, SLC35A1, NUSAP1, SEPTIN11, ID3, HOXB7, COL8A1,
SNTB2, TMEM144, NFIB, KIF4A, MTHFD1, DLGAP5, GUSB, SPIN4, KCTD16, CDC25C, SLC4A8, SH3BGRL3, NCAPG
